Gene list: Vinorelbine-1.5 mg/kg in Saline-Rat-Heart-1d
Species: Rattus norvegicus
Database: Enrichr library DrugMatrix
Set type: genes differentially expressed in rat or human cells and tissues after a compound
Resource: https://ntp.niehs.nih.gov/drugmatrix/

Up-regulated or higher (249):
Abcc1, Abcc4, Abi1, Abtb2, Acsl1, Add3, Adora3, Ahdc1, Akap4, Anp32a, Aoc3, Arhgef12, Atp2b1, Baat, Bach1, Banf1, Bmpr1a, Bmpr2, Brd2, Brpf1, Bzw1, Cacna2d1, Camk2g, Canx, Capn15,
Casq2, Cavin1, Cblb, Ccdc86, Ccng1, Ccnt2, Cd36, Cdc42, Cdh13, Cdk19, Chd4, Chd7, Chst10, Cisd2, Clcn1, Clic2, Clp1, Col5a1, Cpd, Cpne3, Csde1, Cul3, Cxxc5, Dab2ip, Dapk1,
Dcn, Ddx24, Ddx6, Desi2, Dnajb9, Dsp, Dusp2, Dusp7, Dyrk2, Efr3a, Ehd4, Eif3a, Eif5b-ps1, Eln, Eps8, Erg, Faap24, Fitm2, Fndc3b, Foxa3, Fyttd1, Galnt2, Gapvd1, Gatad2a, Gda,
Get4, Gga3, Ghdc, Gldc, Glod5, Glul, Gnao1, Golga4, Gpatch8, Gpr21, Hacd2, Hadhb, Hal, Hand1, Hectd1, Hip1, Hipk2, Hmga2, Hrg, Hspa5, Igfbp3, Il6st, Inhbe, Ints13, Irf2bpl,
Isg20l1, Itpr2, Ivns1abp, Jmjd1c, Kcnk3, Kcnt1, Kdm5b, Klf4, Klf6, Klf7, Klf9, Kmt2e, Kmt5a, Lamp2, Ldb3, Lman1, Loxl2, Lrp6, Macrod1, Maf, Mag, Magt1, Map1b, Map3k12, Mau2,
Med1, Mef2a, Mgat3, Mmp2, Mrpl18, Mrpl43, Mrpl45, Mrps5, Msl2, Mtdh, Mtmr9, Mxd4, Myadml2, Myh11, Mylk3, Myo9b, Nf1, Nfib, Nlgn2, Notch1, Nptxr, Nt5e, Oxr1, P4ha1, Pabir1,
Paics, Palm2akap2, Papola, Pcmtd2, Pdia3, Pdk4, Pdlim5, Pdpk1, Pecr, Penk, Pkd2, Pld2, Plpp3, Pnpla2, Popdc2, Ppargc1a, Ppp1r18, Ppp1r3c, Ppp3ca, Ppp4r3a, Prkaa2, Psmd4, Pth2r, Pts, Pum1,
Qki, Rab12, Rab8b, Rac1, Rai14, Rasa1, Rbbp7, Rbm25l1, Rgs4, Rgs5, Rpp14, Rtn4, Rxrg, S100b, Sars1, Sc5d, Scn4a, Scn7a, Sdhd, Secisbp2l, Sert1, Sertad2, Slc25a30, Slc25a4, Slc4a4,
Slc6a18, Slc7a9, Smad5, Snw1, Spop, Src, Srrm2, Stard7, Stat3, Stt3b, Dst, Tacr1, Tagln, Tcf4, Thada, Tmem222, Tnf, Tnrc6a, Tnrc6b, Tns1, Tob2, Top1, Tor1aip1, Trappc5, Trim63,
Trio, Trrap, Tsc22d4, Tsn, Ttc28, Ttn, Txlnb, Txnip, Ube2b, Ube2g1, Usp2, Usp7, Vapb, Vegfa, Vps51, Wbp1l, Wdr37, Xab2, Ybx1, Zbtb7a, Zcchc7, Zdhhc20, Zeb1, Zfp36l1

Down-regulated or lower (351):
Cops4 Gpc1 Rnps1 Prph Ap2m1 Atp5pb Gnb1 Trappc2l Samm50 Rnase4 Atp5po Eif3h Tpt1 Mif Bsg Crat Ywhag Acadl Cox7a2l Akt1 Ltap1 Tubb4b Nap1l4 Rrad Smim7
Phb2 Doc2g Chchd3 Guk1 Ndufa5 Atp5f1a Hspa8 Cpt1b Mrpl11 Myh9 Dlgap2 St3gal6 Dhrs7c Fitm1 RT1-Da Tnni3k Ppa1 Shank3 Nnt Myl3 Tcea3 Anxa5 Adamtsl4 C1qbp Selenow
Cycs Amfr Ndufb11 Psme1 Dennd5a Dusp3 Mgp Adprhl1 Retsat Bzw2 Cox18 Tln1 Psmc1 Fundc1 Rpl6 Alkbh3 Apoo Laptm4b Tm9sf2 Tmem38a Ppp1cb Ibsp Ldha Trim72 Psmb7
Nme2 Dnajc15 Vps29 Rpl29 Timm10 Fbxw5 Fblim1 Coa5 Fth1 Phldb1 Rangrf Alas1 Wdr1 Mrps23 Cav1 Phpt1 Ctbp1 Nudt3 Rps11 Sub1 Ndufb5 Hcfc1r1 Smpd1 Acads Dynll1
Hao2 Rpl32 Tpm1 Rbis Kgd4 Gbe1 Fos Ndufs2 LOC685548 Araf Tmem14c Lamtor1 Hspe1 Clpp Wdr13 Smyd2 Mmp15 Ran Ndufs7 Fkbp1a Ltbp4 Atp5f1d Cox6a2 Mrpl17 Ywhah
Cope Tle5 Txn1 Sh3bgr Coq7 Psmc4 Nr0b2 Cd74 Polr2f Tmem126a Mpst Churc1 RGD1561181 Ckm Mpc1 Wdr83os Fam89b Rpl10a Actn2 LOC690109 Btg2 Babam2 Pdlim1 Bola3 Vim
Psmb3 Gpx3 Lmcd1 Cs Sdcbp Rps6 Fhl1 Esd Cox8b Gypc Acat1 Hbs1l Anapc5 Cox14 Calm2 Ldhal1 Wsb2 Tmem65 Spink8 Rack1 Rpl12 Atp1b1 Hacd1 Usp5 Sparc
Tuba1b Ndufa3 Rps20 Cmbl Mrps16 Selenof Uqcrc2 Ldhb Mrps33 Tomm22 Sparcl1 Pccb Naxe Atp5mc1 Cryab Msrb1 Nrep Zfp330 Pttg1ip Tnni3 Hsbp1 Tfrc Pcolce Serf2 Ndufb8
Rtl8a Vegfb Luc7l2 Uqcrh Ubqln4 Atp5mc2 Folr1 Xirp1 Pgam1 Ndufb10 Cavin2 Sln Ola1 Vdac3 Tbca Rps10 Hspb6 Bag3 Csrp3 Eef1b2 LOC100910973 Tmem134 Dnpep Rpsa Atp5mf
Rps3a Pacc1 Micos10 Hk1 Bri3 Pitpnb Rps19 Ppp2r1b Mfn2 Rnpep Ndufaf8 Icam2 Agrn Idh3g Acta1 Col4a1 Sec31a Mdh2 Chpt1 Gspt1 LOC100910558 Itpa Cisd1 Hhatl Oxa1l
Pnp Mcrip2 Prdx2 Arl6ip5 Cuta Cops6 Ehd2 Eif4a1 Rps8 Pdlim3 Cox5a Ppp1r14c Hprt1 Tmem50a Itga7 Tspan3 Ptp4a3 Cidea Ndufv2 Nek7 Fmc1 Myadm Ezr Gabarap Ppif
Snx3 Rps15 C20h6orf136 Arid2 Pkig Tpbg Mlip Fabp4 Tgm2 Kiaa1191 Zfand6 Mrps35 Plpp7 Arl2bp Selenop Acadm Akr1b1 Jtb Atp5mc3 Prdx1 C18h18orf32 Urod Icam1 Rnf7 Ndufa10l1
Mrps12 Lgals1 Mrfap1 Lsm5 Cd63 Cox7b Acaa2 Plec Vdac2 Cox10 Rpl10 Rps17 Sod1 Sdhb Mtx2 Pgk1 Mmp14 Acta2 Rmnd5a Slc7a1 Arhgap21 Mybpc3 Mrpl42 Ndufb7 Gstp1
Calm3 Slc4a3 Ntmt1 Immt Lrpprc Ephx2 Kdelr2 Tnfsf12 Slc25a3 Tmem256 Mrps24 Coq10a Cops9 Obscn Rpl39 Akr1a1 Habp4 Inpp5a Btf3 Rpl23 Nsa2 Serpina3c Mdh1 Cisd3 Mrpl28
Mrpl16
